# CPC006 SW948 6H-rapamycin-11.1

Organism: Homo sapiens
Source: Enrichr library LINCS L1000 Chem Pert
Set type: genes differentially expressed after treatment with a drug or compound
Resource: https://clue.io/

Up-regulated or higher (48):
- ACAA2 (acetyl-CoA acyltransferase 2)
- ADA (adenosine deaminase)
- ALOX5AP (arachidonate 5-lipoxygenase activating protein)
- APBA1 (amyloid beta precursor protein binding family A member 1)
- ARHGEF17 (Rho guanine nucleotide exchange factor 17)
- BAG3 (BAG cochaperone 3)
- CAPN10 (calpain 10)
- CCNF (cyclin F)
- CDC14B (cell division cycle 14B)
- CEBPB (CCAAT enhancer binding protein beta)
- CLU (clusterin)
- COL4A3 (collagen type IV alpha 3 chain)
- COPZ1 (coat protein complex I subunit zeta 1)
- DECR2 (2,4-dienoyl-CoA reductase 2)
- DYNC1LI2 (dynein cytoplasmic 1 light intermediate chain 2)
- EHD2 (EH domain containing 2)
- ENSA (endosulfine alpha)
- EPS15 (epidermal growth factor receptor pathway substrate 15)
- GFUS (GDP-L-fucose synthase)
- HTR5A (5-hydroxytryptamine receptor 5A)
- IDH3A (isocitrate dehydrogenase (NAD(+)) 3 catalytic subunit alpha)
- IFT74 (intraflagellar transport 74)
- INF2 (inverted formin 2)
- ITIH3 (inter-alpha-trypsin inhibitor heavy chain 3)
- JAK3 (Janus kinase 3)
- KCNK7 (potassium two pore domain channel subfamily K member 7)
- KIF15 (kinesin family member 15)
- KPNA6 (karyopherin subunit alpha 6)
- LMF2 (lipase maturation factor 2)
- MEAK7 (MTOR associated protein MEAK7)
- MIA2 (MIA SH3 domain ER export factor 2)
- MYO10 (myosin X)
- NR4A3 (nuclear receptor subfamily 4 group A member 3)
- P2RY14 (purinergic receptor P2Y14)
- PATJ (PATJ crumbs cell polarity complex component)
- PCCB (propionyl-CoA carboxylase subunit beta)
- PLPBP (pyridoxal phosphate binding protein)
- PPBP (pro-platelet basic protein)
- PPFIBP2 (PPFIB scaffold protein 2)
- PPIA (peptidylprolyl isomerase A)
- PPP6R1 (protein phosphatase 6 regulatory subunit 1)
- PRDM5 (PR/SET domain 5)
- RASGRF1 (Ras protein specific guanine nucleotide releasing factor 1)
- RBCK1 (RANBP2-type and C3HC4-type zinc finger containing 1)
- RGS9 (regulator of G protein signaling 9)
- WSB1 (WD repeat and SOCS box containing 1)
- XRCC4 (X-ray repair cross complementing 4)
- ZCCHC24 (zinc finger CCHC-type containing 24)

Down-regulated or lower (29):
NPC1 SATB1 CPNE6 DIAPH1 EIF4B ERBB3 DNTTIP2 SCRN1 ADH5 RPAP1 CACFD1 ADGRB1 GNPDA1 BCAN NOP14-AS1 BAHD1 ATP5PF EXTL1 CHI3L1 ZSWIM1 PAK6 HEG1 NOC2L AAK1 ADGRE5
DLEC1 ZSCAN5A INPP1 ATP1B2
